Organism: Homo sapiens
Source: Harmonizome dataset Tahoe Therapeutics Tahoe 100M Perturbation Atlas
Set type: drug perturbation
Association: gene-drug perturbation associations by differential expression of gene following drug perturbation
Measurement: gene expression by RNA-seq

Increased expression (100):
- DSCAM (DS cell adhesion molecule)
- GAPDH (glyceraldehyde-3-phosphate dehydrogenase)
- P4HB (prolyl 4-hydroxylase subunit beta)
- GOLGA4 (golgin A4)
- HSP90B1 (heat shock protein 90 beta family member 1)
- EIF1 (eukaryotic translation initiation factor 1)
- GBE1 (1,4-alpha-glucan branching enzyme 1)
- TPT1 (tumor protein, translationally-controlled 1)
- MYH9 (myosin heavy chain 9)
- ARF4 (ARF GTPase 4)
- TMTC2 (transmembrane O-mannosyltransferase targeting cadherins 2)
- ERO1A (endoplasmic reticulum oxidoreductase 1 alpha)
- PRELID2 (PRELI domain containing 2)
- MCL1 (MCL1 apoptosis regulator, BCL2 family member)
- TTC3 (tetratricopeptide repeat domain 3)
- TBC1D22A (TBC1 domain family member 22A)
- CTNND1 (catenin delta 1)
- RBPJ (recombination signal binding protein for immunoglobulin kappa J region)
- FTL (ferritin light chain)
- ZNF638 (zinc finger protein 638)
- COPB1 (coat protein complex I subunit beta 1)
- YEATS2 (YEATS domain containing 2)
- PLOD2 (procollagen-lysine,2-oxoglutarate 5-dioxygenase 2)
- N4BP2L2 (NEDD4 binding protein 2 like 2)
- SEC31A (SEC31 homolog A, COPII component)
- OGA (O-GlcNAcase)
- TMF1 (TATA element modulatory factor 1)
- WSB1 (WD repeat and SOCS box containing 1)
- ERRFI1 (ERBB receptor feedback inhibitor 1)
- FDPS (farnesyl diphosphate synthase)
- VMP1 (vacuole membrane protein 1)
- AKAP9 (A-kinase anchoring protein 9)
- PLAUR (plasminogen activator, urokinase receptor)
- RBM39 (RNA binding motif protein 39)
- NF1 (neurofibromin 1)
- LRBA (LPS responsive beige-like anchor protein)
- HSPA5 (heat shock protein family A (Hsp70) member 5)
- HOOK2 (hook microtubule tethering protein 2)
- ANKRD12 (ankyrin repeat domain 12)
- PNISR (PNN interacting serine and arginine rich protein)
- KMT2C (lysine methyltransferase 2C)
- P4HA1 (prolyl 4-hydroxylase subunit alpha 1)
- TMEM41B (transmembrane protein 41B)
- ARL5B (ARF like GTPase 5B)
- CDK19 (cyclin dependent kinase 19)
- COPA (coat protein complex I subunit alpha)
- GFPT1 (glutamine--fructose-6-phosphate transaminase 1)
- ACBD3 (acyl-CoA binding domain containing 3)
- SQSTM1 (sequestosome 1)
- HNRNPA1 (heterogeneous nuclear ribonucleoprotein A1)
- RABGEF1 (RAB guanine nucleotide exchange factor 1)
- HSPA9 (heat shock protein family A (Hsp70) member 9)
- ANKRD11 (ankyrin repeat domain 11)
- MON2 (MON2 regulator of endosome-to-Golgi trafficking)
- ZNF292 (zinc finger protein 292)
- SETD5 (SET domain containing 5)
- MINDY2 (MINDY lysine 48 deubiquitinase 2)
- INSIG2 (insulin induced gene 2)
- CNOT2 (CCR4-NOT transcription complex subunit 2)
- KDM4C (lysine demethylase 4C)
- WAC (WW domain containing adaptor with coiled-coil)
- LUC7L3 (LUC7 like 3 pre-mRNA splicing factor)
- NPM1 (nucleophosmin 1)
- HELZ (helicase with zinc finger)
- FNBP4 (formin binding protein 4)
- FHIP1A (FHF complex subunit HOOK interacting protein 1A)
- SRP54 (signal recognition particle 54)
- PRKRIP1 (PRKR interacting protein 1)
- MBD5 (methyl-CpG binding domain protein 5)
- RAB6A (RAB6A, member RAS oncogene family)
- TNFRSF10B (TNF receptor superfamily member 10b)
- CSNK1A1 (casein kinase 1 alpha 1)
- ZFAND3 (zinc finger AN1-type containing 3)
- PATJ (PATJ crumbs cell polarity complex component)
- RARS1 (arginyl-tRNA synthetase 1)
- ASNS (asparagine synthetase (glutamine-hydrolyzing))
- USP34 (ubiquitin specific peptidase 34)
- AGAP1 (ArfGAP with GTPase domain, ankyrin repeat and PH domain 1)
- TAF15 (TATA-box binding protein associated factor 15)
- TM9SF3 (transmembrane 9 superfamily member 3)
- YME1L1 (YME1 like 1 ATPase)
- JMJD1C (jumonji domain containing 1C)
- RAB1A (RAB1A, member RAS oncogene family)
- KDM3A (lysine demethylase 3A)
- SPAG9 (sperm associated antigen 9)
- GOLGA2 (golgin A2)
- WDR26 (WD repeat domain 26)
- NUP58 (nucleoporin 58)
- TXNRD1 (thioredoxin reductase 1)
- GOLGB1 (golgin B1)
- UACA (uveal autoantigen with coiled-coil domains and ankyrin repeats)
- OSBP (oxysterol binding protein)
- PIK3C2A (phosphatidylinositol-4-phosphate 3-kinase catalytic subunit type 2 alpha)
- SUCO (SUN domain containing ossification factor)
- PRRC2C (proline rich coiled-coil 2C)
- HDLBP (high density lipoprotein binding protein)
- UBE2D3 (ubiquitin conjugating enzyme E2 D3)
- IARS1 (isoleucyl-tRNA synthetase 1)
- ARID4B (AT-rich interaction domain 4B)
- SLC7A11 (solute carrier family 7 member 11)

Decreased expression (100):
- HSP90AA1 (heat shock protein 90 alpha family class A member 1)
- FAT1 (FAT atypical cadherin 1)
- PTMA (prothymosin alpha)
- HSP90AB1 (heat shock protein 90 alpha family class B member 1)
- TMSB10 (thymosin beta 10)
- POTEF (POTE ankyrin domain family member F)
- HSPD1 (heat shock protein family D (Hsp60) member 1)
- ENO1 (enolase 1)
- TUBA1B (tubulin alpha 1b)
- RPS8 (ribosomal protein S8)
- PHLDA1 (pleckstrin homology like domain family A member 1)
- PKM (pyruvate kinase M1/2)
- WWOX (WW domain containing oxidoreductase)
- CCND1 (cyclin D1)
- ACTG1 (actin gamma 1)
- PRKDC (protein kinase, DNA-activated, catalytic subunit)
- HMGB1 (high mobility group box 1)
- KRT18 (keratin 18)
- RPL35A (ribosomal protein L35a)
- FHIT (fragile histidine triad diadenosine triphosphatase)
- DCBLD2 (discoidin, CUB and LCCL domain containing 2)
- YBX1 (Y-box binding protein 1)
- HMGA2 (high mobility group AT-hook 2)
- XRCC5 (X-ray repair cross complementing 5)
- TENM3 (teneurin transmembrane protein 3)
- PA2G4 (proliferation-associated 2G4)
- SERBP1 (SERPINE1 mRNA binding protein 1)
- SLC2A1 (solute carrier family 2 member 1)
- HELLS (helicase, lymphoid specific)
- EGFR (epidermal growth factor receptor)
- HSPH1 (heat shock protein family H (Hsp110) member 1)
- PFN1 (profilin 1)
- MORC4 (MORC family CW-type zinc finger 4)
- RPS6 (ribosomal protein S6)
- GMDS (GDP-mannose 4,6-dehydratase)
- LRRC23 (leucine rich repeat containing 23)
- CDCP1 (CUB domain containing protein 1)
- SLC12A2 (solute carrier family 12 member 2)
- AKAP12 (A-kinase anchoring protein 12)
- SERINC5 (serine incorporator 5)
- HMGA1 (high mobility group AT-hook 1)
- EGR1 (early growth response 1)
- FTH1 (ferritin heavy chain 1)
- NFAT5 (nuclear factor of activated T cells 5)
- ATP1B1 (ATPase Na+/K+ transporting subunit beta 1)
- TOP2A (DNA topoisomerase II alpha)
- MSI2 (musashi RNA binding protein 2)
- YWHAB (tyrosine 3-monooxygenase/tryptophan 5-monooxygenase activation protein beta)
- RPS17 (ribosomal protein S17)
- NOP56 (NOP56 ribonucleoprotein)
- SEPTIN11 (septin 11)
- FARP1 (FERM, ARH/RhoGEF and pleckstrin domain protein 1)
- ITGB4 (integrin subunit beta 4)
- SUPT16H (SPT16 homolog, facilitates chromatin remodeling subunit)
- IGFBP4 (insulin like growth factor binding protein 4)
- CEMIP2 (cell migration inducing hyaluronidase 2)
- TUBB (tubulin beta class I)
- CALM1 (calmodulin 1)
- IPO7 (importin 7)
- RPLP1 (ribosomal protein lateral stalk subunit P1)
- DEK (DEK proto-oncogene)
- VEGFA (vascular endothelial growth factor A)
- PRDX2 (peroxiredoxin 2)
- CADPS (calcium dependent secretion activator)
- DNAJA1 (DnaJ heat shock protein family (Hsp40) member A1)
- ATP1A4 (ATPase Na+/K+ transporting subunit alpha 4)
- TNS4 (tensin 4)
- EIF2AK1 (eukaryotic translation initiation factor 2 alpha kinase 1)
- CHD4 (chromodomain helicase DNA binding protein 4)
- ZNRF3 (zinc and ring finger 3)
- TMEM123 (transmembrane protein 123)
- RACK1 (receptor for activated C kinase 1)
- SMARCA4 (SWI/SNF related BAF chromatin remodeling complex subunit ATPase 4)
- PDIA3 (protein disulfide isomerase family A member 3)
- RPS25 (ribosomal protein S25)
- BZW2 (basic leucine zipper and W2 domains 2)
- STMN1 (stathmin 1)
- RPL4 (ribosomal protein L4)
- GPHN (gephyrin)
- SOX9 (SRY-box transcription factor 9)
- SLC5A3 (solute carrier family 5 member 3)
- SLC39A6 (solute carrier family 39 member 6)
- MCM4 (minichromosome maintenance complex component 4)
- KRT8 (keratin 8)
- S100A6 (S100 calcium binding protein A6)
- FUS (FUS DNA/RNA binding protein)
- ROCK2 (Rho associated coiled-coil containing protein kinase 2)
- TPM3 (tropomyosin 3)
- EIF4G3 (eukaryotic translation initiation factor 4 gamma 3)
- DDX1 (DEAD-box helicase 1)
- CAMKMT (calmodulin-lysine N-methyltransferase)
- EHBP1 (EH domain binding protein 1)
- NFIB (nuclear factor I B)
- RCC1 (regulator of chromosome condensation 1)
- CTDSPL (CTD small phosphatase like)
- EIF4G1 (eukaryotic translation initiation factor 4 gamma 1)
- PDE4D (phosphodiesterase 4D)
- GART (phosphoribosylglycinamide formyltransferase, phosphoribosylglycinamide synthetase, phosphoribosylaminoimidazole synthetase)
- VIM (vimentin)
- PARP1 (poly(ADP-ribose) polymerase 1)

Gene list: Atazanavir (sulfate)_HCT15
Atazanavir (sulfate) perturbation in HCT15 cell line (Tahoe Therapeutics)
